BRD-K99455613
Homo sapiens, Harmonizome dataset LINCS L1000 CMAP Chemical Perturbation Consensus Signatures

Set type: small molecule perturbation
Association: gene-small molecule associations by differential expression of gene following small molecule perturbation
Measurement: gene expression by L1000 assay

Increased expression (248):
SKIC3, NUDT15, SLAMF7, ASCC3, ATP11B, FUT1, PSG3, CCDC198, AGL, LRRC8D, TMED7, PRR16, TFB2M, SNTB1, CHRM3, NABP1, CSNK1G3, CNPY3, TNFRSF17, USP32P2, ITGA4, SGMS1, RABIF, TLR7, DDX11,
PTPRG, RRP15, FBXO28, IBTK, GRAMD2B, CMKLR2, ACSL4, ZNF146, MYH8, NARS1, TRPC4, DHX15, TES, CDKL1, RAD17, MGAT2, CDK14, SLITRK3, GTF2F2, SOS2, ARSJ, FUT8, CDC42EP3, AOX1, CHAC1,
AP5M1, NECTIN3, PLK2, SLC9A7, NACA2, RBM8A, IL37, CRNKL1, SLCO1B1, ANKRD27, LECT2, SCGB2A2, PEX5L, EXOSC1, NR1D2, KRT23, CDYL, PLXNC1, RAP1A, ZBTB38, INTS7, DPP4, MAPK1IP1L, ALDH7A1, CYP3A7,
ANGPTL3, PSG6, AP1M2, YIPF4, STK38L, ACTL6A, LRRC2, SLITRK5, MED6, TSPAN12, PTGER2, ESRRG, GNPAT, OTUD4, GLRA3, MEST, PPM1B, SMG1, NR1H2, PPIP5K2, GLS, IL36G, RTRAF, HLA-F-AS1, NID1,
KHDRBS3, UBE2J1, PURG, UFM1, COX10, MYL12A, FGF12, TNNT2, PTPN11, TSBP1, VGLL3, CLDN16, CRISP2, HECW1, ACTR3, DNAAF2, CD300A, SERBP1, KDR, FCGR3B, MARCKS, SLC38A2, ABCE1, RNGTT, PRMT2IP,
F13B, WDR3, SH3TC2, MCF2, NOL11, DLEU1, EIF3M, FBXW2, FRMPD4, HTR2C, ROR1, RSF1, GBP1, TAF2, LDHAL6B, SLC12A6, DPYD, RECK, SCARF1, GADD45A, ZNF214, IL15, PSORS1C1, GRM8, GUCY1B1,
IL17A, HTR1F, SLC38A4, DPYS, OXTR, CDH18, KCNMA1, RAP1GDS1, USP48, SYN3, PLG, B3GALT2, FAM30A, CAPZA1, PTPN4, MKKS, IMPG1, SYNJ2, MAP4K5, USP32, UBA2, IPCEF1, ZBED2, PNOC, PRND,
CRHBP, ATP8A2, SEH1L, RDH11, TSLIG3A, TAF1B, COL4A1, TOGARAM1, STS, SLC26A4, CYP4A11, NEK1, APC, RAD21, STRN3, CDH13, CMA1, FKTN, ZBED4, ST6GALNAC5, ZFR, PSG7, ADGRF5, GPR176, TRAPPC8,
EIF4E, ZNF223, CHM, SLC34A1, PHF24, RTN2, PI3, SOCS5, TRPC3, CCL11, KCMF1, SLC17A1, PWAR5, LAT2, SPIN1, AICDA, SLCO1B3, GPR183, TMOD2, HNRNPA3P1, VNN2, ATG10, TULP2, BICRAL, STAT1,
SEC23B, TRIM22, GIMAP6, ZNF141, PHACTR1, PSG9, PSG4, AMIGO2, BBS7, RIPOR2, CDC14A, OPA3, ATXN10, GCDH, DNAJB14, INSL3, ZNF132, ST6GAL1, RAPGEF4, HSPA9, ERBB4, INTS13, APOBEC3A

Decreased expression (241):
RAMP1, POR, SLC26A10P, SMO, CIB1, ST14, C1orf35, TAFAZZIN, COL9A3, TIMP2, ARF5, CBFA2T2, CLCN7, LRRFIP2, MZT2A, WIF1, NAAA, PCSK1N, HMX1, CRIP1, PLCG1, FGFR3, H2AC14, SEMA4F, HGSNAT,
H1-10, GNAZ, GALNT12, SULT1A2, TIMM17B, PLXNA3, SNTA1, SULT1A1, SFXN3, MAP3K12, CD9, ZFHX2, MT1F, ACADS, TPPP, MSX1, CA8, ZNF771, CEP131, SPAG11B, NUDT18, GPR162, WBP1L, GPS1, AP1B1,
RALY, MX2, EFNA4, RASL10A, BCORL1, CIDEC, FCGRT, DLX2, RETREG1, H2AC13, MDK, SLC22A5, PARP12, PLTP, CD209, IFT52, CFD, SCAND2P, CETN2, PHKG2, ACACB, RNFT2, MATN4, KRT85, RETSAT,
SLIT1, COL11A2, LYRM9, DYNLRB1, TTLL3, ALPG, GGT5, NKIRAS2, GJA4, MXD3, ZNF516, SPACA9, CHPF2, LUZP4, MGP, ANXA11, LRCH4, C1QL1, POU2F2, TCIRG1, CRAT, CD1C, KIF5C, LRP1, GLB1L2,
ALOX15, PDK3, MAPK3, SLC2A11, DPF1, RHPN1-AS1, SOD1, VPS9D1, PRR13, RAB5IF, EDN3, SH2D1A, REEP2, DCTN2, CHMP6, AMFR, BLTP2, ZNF767P, MNMIP1, GPR137, ATP6V0E2, ACE, PLP2, MARCHF2, HDAC11,
ATP1B3, GALNS, HRK, G6PD, TPPP3, CLMN, PNLIPRP1, CHAF1B, ATP6V1F, CAMKV, BFAR, BTRC, FLRT1, NCAPH, PLEKHA1, COASY, TUT1, AMH, GSTT2, CIDEA, MAFB, PDCD6, AQP7, GPR153, HOXC4,
PQBP1, CIB2, NF2, SLC25A1, MMP14, POLM, DHX58, NMB, PDCD1, NALF2, MAFG, ABCD1, FUCA1, HIP1R, TMT1A, CHMP1A, BAIAP3, PEX2, SLC16A6, SLC16A8, FKBP6, RPS6KB2, ASIC4, SGK2, TRANK1,
ING4, GPRIN2, AAAS, TSNAXIP1, HOXC5, CYB561, MT1HL1, DLX6, USP11, GCK, TMBIM1, FURIN, ACVR1B, TRAPPC9, DLX5, LYPLA2, PALM, KLHL22, NXPH4, MT1H, BMP8A, TXNRD2, PICK1, SMOX, CD1A,
SOBP, ADTRP, VILL, GIT1, PEX16, MXD4, EIF2B4, ZNF785, STARD3, PNMA2, SECTM1, CCDC71, F13A1, DLL3, KDM4B, MAPRE2, FOLR2, LRRC23, CEBPE, GLUL, SLC35A2, ARHGEF4, OGFR, PTPRN2, DCP1A,
LZTR1, CACNA1F, BEGAIN, TRPC4AP, MED9, ANPEP, LCMT1, IRF5, CD5, UNC5B, NDUFB11, AMHR2, COQ8A, ADCY2, FOXC1, SPINT3
